# HTRA3

Organism: Homo sapiens
Source: Harmonizome dataset CM4AI KOLF21J CRISPRi Gene Perturbation Atlas
Set type: gene perturbation
Association: gene-gene perturbation associations by differential expression of gene A following perturbation of gene B
Measurement: gene expression by RNA-seq

Increased expression (212):
CCDC194, MYOCOS, AKR7A3, TACR2, FXYD2, TMEM40, RGS11, DNAH12, HNF1A, LRRC74A, GPR83, ANKRD61, MUC1, PDYN, ADGRF5, CFAP119, RTL9, SPNS2, ATP1A4, OR1R1, COL20A1, ICAM4, HES2, CTXND1, ST8SIA3,
ZNF492, CCDC190, ADAM21, SMCO1, OR51A7, HEATR9, NANOS2, CFHR3, AKR1C4, FGL2, CX3CL1, S100G, BSND, AKR7L, BHLHE40, IL2RA, KRT72, TBATA, SPINK14, ADAT3, TMEM82, TNFRSF9, H2BW1, NCKAP1L, CA6,
ADAD2, GPR21, MYO16, NUGGC, NEU4, MSC, OSR2, PRDM12, KLHL35, HTD2, GNGT2, GPR35, MYH4, CEACAM7, MIOX, ATP4B, GATA4, CALHM5, KASH5, COXFA4L3, LOC114841035, SPATA31H1, PNMA6F, CIMIP3, LOC124902436,
EZHIP, IHO1, OR7D2, GDF7, CHRD, MAGEB3, PCDHB10, IZUMO4, ISM2, RAET1G, SLC22A11, SYCP2, DSG1, FCER2, TIMD4, C7, TSPO2, RUNX3, MIP, SIM2, GOLGA7B, CXCL16, LOC124906892, ASGR2, NUTM2F,
NOX3, NOX1, SLC32A1, GOLGA6D, SERINC4, AKNAD1, TTC9B, TAT, CXCR2, TCEA3, ANKRD33, ZMYND10, RORC, KRT17, PMP2, APOD, GNA15, CNTF, VWA3B, UTS2B, ITGB3, OR13G1, SLC25A34, MYADML2, TSPAN19,
OR8J1, GBX2, EOMES, SYT5, GCGR, CYTH4, PLA2G12B, SYNGR4, ITGAL, PRSS33, OTOP2, NT5C1B, PSG8, MOS, SLC36A3, RNF222, STAP1, PPP1R3G, PPP1R3A, ITIH2, TPRX1, AHSG, SPDEF, LY6G6D, LANCL3,
ASCL2, PITX3, KIAA1755, SLX1A, SPACA1, GCM2, TMEM86B, GRAPL, APOA5, CIB3, TMPRSS15, MPP4, RXRG, QRFPR, FAM209B, CLEC4A, SERBP1, MARCHF7, SAV1, MARK4, CGNL1, SNX13, PCNX3, HDAC4, GNA13,
DECR1, TRAF7, CWC25, TP53TG5, C1orf202, VSIR, IGSF22, RRM2, SORBS3, SEZ6L, KCNJ10, KCNK4, ACTL8, HDIP1, TAOK3, USP48, C10orf67, BAIAP3, CSMD3, LASP1, SBDS, COL8A1, NUMBL, LHX1, LATS1,
C11orf24, ZC3H12C, TLE1, TRIM25, MCPH1, EBP, ANKRD17, RAD17, EMC4, PCGF3, TRIM71, CTNNB1

Decreased expression (99):
IFI16, DPPA3, HPCAL4, SLC5A2, ARSD, MAP4K2, RNASE9, NRROS, TPBG, FGF18, SLCO1C1, VIPR1, GRIN2C, ABCA4, TPPP, GPR20, SPATS1, PCDHGA9, TMEM190, MON1B, FAM186A, MIA, CLDN14, ABCC9, SPAM1,
MYBPC1, HEXIM2, PSORS1C1, OR2F1, CDH22, OSCAR, MAGEL2, EPHA5, DPM3, TREH, ABTB1, NEIL3, INO80C, SPATA6L, SERF1A, SP8, PRKCE, CLPSL2, CTSA, NPIPB6, CTRL, ZSCAN9, PTPN4, EEPD1, AQP5,
AP2S1, PANX1, KLB, CCDC127, EPS8L1, FAM171A2, PALD1, ARHGEF6, SPACDR, SDR42E2, CREB3, C1orf74, TYW2, ZNF784, CAV2, SPMIP6, AIF1, CRYZL2P-SEC16B, LYNX1, EPAS1, ESS2, ZNF555, ADA2, HRH3, FAM53B,
NCK1, NALCN, PIGS, NEDD4L, MAPK7, ADCY7, SEMA6C, SCN8A, RAB3GAP2, AGPAT2, PPP1R17, SGSM3, PEX39, GPATCH2, H3C8, TNFAIP8, CCDC136, QTGAL, LYPD6B, CDH2, SLAIN2, UPF2, FUZ, MADCAM1
